# MECP2 (DataSet_04_013)

Organism: Homo sapiens
Source: KnockTF
Method: differential expression after knockdown or knockout of a transcription factor or cofactor; direction is not given

Most changed genes, in the source's order (500):
MYH7B, DGKG, CMKLR1, SLC25A48, AOX1, SULT1C2, TRIM60, MYOZ3, TACC2, SIRPB2, FAM3B, PEX11A, GCNT1, APOC2, ZFP28, SVIL, CLEC18A, BDH1, PRKCG, TEKT3, ATP8B1, TAS2R60, EPX, ACOXL, MTRNR2L8,
VCAN, PCDHB5, NR4A3, JAM2, EGFL6, ATL1, KLK7, GATA3, PSD3, GIMAP6, PTPN14, CABP1, KLHL25, FZD3, NR1H4, RNF125, FNDC11, MAGEC3, PLS3, CALCRL, ADCY2, LAMB4, PROX1, MTTP, DISP2,
TBC1D16, PEG3, PDCD1, HSPA12A, SASH3, SOX13, PIERCE1, SCUBE2, CLDN4, ITGAX, GNMT, HPCAL4, CORIN, SCARNA2, ADCY9, GAS7, ATP6V1C2, KCNK15, SH3BP4, CASC2, PDZD4, IRAG1, ULK2, TANC1, RNF112,
SMO, AFAP1L1, ZNF135, PRDM1, XAGE5, HSD11B1, TNFRSF6B, ESR1, TKTL2, FHIP1A, CARMIL3, DLGAP2, NEDD9, LHX3, MMEL1, DISC1, TDRD12, CLVS1, GNAT2, ITGA10, GABRA2, TPRXL, PDLIM2, SH3D19, KDM4C,
SLC8A2, GRHL3, APOLD1, EDA, LRAT, PLSCR2, MAMLD1, SEPTIN3, KLF8, SULT2A1, HLF, SLC2A9, GFPT2, PAQR5, DOCK5, ZSWIM5, COL24A1, GATM, TSPAN10, SPATA21, TCF24, MAP3K13, TBC1D26, RASGEF1B, C9orf43,
SIGLEC9, CIDEB, DPYD, GATA4, HOMER2, SIK1, C16orf86, MCF2, PPP4R4, ENAH, PRB3, GARIN5A, YBX2, GPR156, KCNA6, HMCN1, CYTH4, NPR3, SLC18A2, COL3A1, IRS1, C5orf47, OR2C3, EGFLAM, CDHR2,
CFHR3, PDE2A, PDGFB, MMP23B, KCNMA1, GDAP1, TAF1L, VASH2, TCF7L1, GJA1, GJB7, MYRIP, SPNS3, FAM78B, FXYD1, SYCE1L, EPSTI1, MME, SLFN13, GRIA2, IRGM, PRUNE2, FSTL4, CACNA1D, GRIN1,
CLCN1, MESP2, PCDHGB3, GDF9, GFRA3, COL16A1, LRRC32, SAMD13, CD79B, SCML1, MYO3A, GPR50, DAGLA, HEY2, ZFHX2, NKD1, ILDR1, SGCB, SLC22A13, NANOS1, DDO, CFAP206, ADRA2B, CDH26, KRT15,
CD79A, HPCA, TAS2R41, DBIL5P, PRSS3, TIPE2, SOX15, EPHB2, CRIP2, PPIL6, DNAJC28, HSD17B14, CHST15, IGLON5, RPPH1, TMEM163, ALDH3B1, N4BP2L1, LGALS13, UFSP1, ABCC3, TNS3, PRAM1, SEMA3G, LTF,
EYA2, NTSR1, H2BW2, FSD1, PAPPA2, WDFY4, USP6, GALNT13, TDRD9, ARSL, PKHD1, PLEKHG5, IL17D, PARD6G, GJC2, TRDN, KLRC4, SNORA84, PPARG, OR8G1, CPA5, LSP1, ALDH8A1, MLLT3, GGN,
LAT2, ARMC9, NXF3, ST8SIA1, SOX30, STON1-GTF2A1L, OTUB2, CELF6, GATA6, PLA1A, TSSK6, MSC, KLHDC1, PABPN1L, LEFTY1, H3C7, CUBN, OR1F2P, DENND2B, PODNL1, LIM2, COL5A1, MPZL2, MYBPHL, PLXNA2,
CATSPER3, ZNF709, TMEM125, MDGA1, NKX3-2, CSGALNACT1, MARVELD2, BEGAIN, SLIT1, KIF19, UGT1A8, ZNF214, RDH5, JAM3, CDKL1, GAGE2E, NAV2, NID2, RNF144B, TRIM55, DCST1, CDKL5, CLEC18C, TRNP1, MEGF11,
TRIM63, GPNMB, NXN, TPD52, ABCG2, FAIM2, FCGR3A, HLA-DMA, HHIPL2, RPSAP9, BAAT, ZNF385D, SERPINB2, PITPNM3, ASGR1, RRAGD, GOLM1, LRRC2, ARHGEF37, FSTL5, MZB1, CELF4, CFAP95, ERMN, TDRD6,
BTNL8, ZNF80, MOBP, TMEM105, ZFP2, ADAMTS10, ENTPD2, DMKN, CLCN4, MFAP3L, KLRF1, IL2RB, COL9A1, KLF2, FBXO24, PIPSL, ABCA4, DNAAF19, NHSL1, TSPAN33, TAS2R3, PLXNC1, ANKRD20A3P, CREB3L3, VASH1,
MYBPC2, TRIM9, TULP2, DNAH7, SFRP5, TEK, AMOT, CCR7, PDE6B, TRPM1, CYP2J2, SYCP3, MARVELD3, CBLC, PLEKHA6, AKAP4, DDAH1, LRGUK, GBP4, IL24, GABRB1, CXCL1, F2RL1, LRRN2, RXFP1,
SYNPO2, KRT2, SH3RF3, TLR1, MAGEB6, DNAJC22, NEUROG2, WSCD1, RP1L1, ZBTB7C, SELENOV, DNAJB13, DNAH17, LDLRAD2, ARL4C, HMX2, CYP2A7, C17orf107, CYS1, COL6A6, COLQ, ATAD3C, HLA-L, DNM1P35, LOC100294362,
ZNF488, OR2AG1, COX7B2, LEMD1, SERPINE2, C1orf54, SLC67A1-AS, C5AR1, FAM186B, COL1A2, ABCA6, AKNAD1, TAC1, ANKRD6, ROPN1L, SH2D4B, ITGB2, CYTIP, ABCB11, CCDC154, CCDC13, TIMP4, ZNF763, RGL3, SLC4A4,
XG, XCL1, FPR3, SPOCK2, DNAI7, TNS4, C19orf38, ARTN, PGLYRP4, PSORS1C1, H3C6, ALB, FGFR1, GRIK1, GATA5, RGPD8, NBPF15, TINAGL1, MAG, RASGRF1, CYP26A1, SEMA3E, IL15, DISP1, TRPC3,
SAMD9L, SHD, PLXNB3, XAF1, DUOX1, EBF1, GBX2, TRPC2, SCN5A, SPATA8, SYN3, LINC03124, LOC284788, PCDHGB6, SPACDR, RSAD2, SLC4A1, PKHD1L1, ZFP37, DOCK10, CBLN3, CAMK1D, CDHR4, BRSK2, STAP1,
PLEKHB1, SLC4A9, PCDHB3, SLC5A10, FREM1, FOXD4L1, P2RY4, ZNF98, TSPAN7, B3GNT8, SLC39A5, SCG3, PLB1, COL4A3, TMEM207, CXCL3, FPGT-TNNI3K, RAET1K, IL33R, TMEM132A, ARHGAP44, RIMBP2, HES2, GALNTL5, MAPK10
